Organism: Homo sapiens
Source: Enrichr library LINCS L1000 Chem Pert
Set type: genes differentially expressed after treatment with a drug or compound
Resource: https://clue.io/

Up-regulated or higher (84):
ACKR4, ACTB, ADAMTS7, ADCY9, AKT1, AMT, AMZ2, AOAH, AOC2, APLNR, APRT, ARHGAP28, ASIC2, ATN1, ATP8A1, ATRAID, ATXN2L, AVP, B9D2, BAIAP2, BATF, BBC3, BHLHE40, BIN3, BIN3-IT1,
C2orf72, CA12, CACYBP, CALU, CCDC91, CCHCR1, CCNA2, CDC45, CDKN2A, CDKN2D, CDR1, CEP170, CEP57, CHRDL1, CLCN7, CLEC4A, COX7A2, COX7B, CPNE6, CRISP1, CTBP2, DIPK1A, DNASE1L3, DSG2, EDEM3,
ERG28, ETHE1, FAM184A, GGA2, GNB5, GTF2E2, GYG2, IDH2, INPP4B, KAZN, KLF9, LILRB3, MALT1, MUC1, MYLK, NAXD, NFIL3, NOL3, NOTCH1, NRP1, NRSN2, NRTN, PLEKHH3, PLS1, PPP1R17,
PPT1, PSMC6, PTPRF, SLC37A4, SPAG1, ST8SIA3, STAT3, TMCO1, TP53

Down-regulated or lower (61):
ABHD2 ADAM5 ADCY1 ADGRE3 ADRB2 ADSL AEBP1 AGK ALDH18A1 AMD1 ANGPT2 ANKRD2 ARL1 ATP6V1D C7 CALR CD40 CDC16 CDC42 CDC42EP3 CDKN1A CENPC CERS4 CHRNA4 CLTCL1
CRYBB1 DECR2 DOCK6 EPN2 EPS8L2 ESR2 EXD3 FOLH1 GABRG2 GAS7 GDI2 GTF2A2 GUCY1A2 HAUS6 HLA-DRA HMBS KIF18B KIFBP LAGE3 NOLC1 NPEPL1 OGT OR2W1 PGRMC1 PKLR
PSMG1 RAB3A REEP4 RNF34 RPA1 RREB1 SEC61A2 SLC1A4 SNTB2 TGFBR2 TRAM2

Gene list: CPC006 VCAP 24H-quinacrine dihydrochloride dihydrate-10.0
